MGS1049 Murine C2C12 myotube 3h diff cycloheximide pretreated v WT GSE16992
Mus musculus, Enrichr library SysMyo Muscle Gene Sets

Study: GSE16992
Set type: genes differentially expressed in disease samples or models against controls
Resource: http://sys-myo.rhcloud.com/

Up-regulated or higher (226):
Pvt1, Mt2, Tslp, Arl4d, Amotl2, Clk2, Hoxa1, Slc15a4, Myc, Snx18, Epha2, Foxred2, Mertk, Rel, Slc3a2, Map3k14, Cog3, Rrad, Snhg5, Ccdc137, Gata3, Taf1a, Fstl3, Akap12, Zfp513,
Sertad1, Epc1, Acot8, Hnrnpll, Lpar1, Kat5, Dusp16, Cebpd, Gmeb2, Phlda1, Fosl1, Junb, Pfkfb3, Rpp25l, Plk2, Necap1, Atf4, Phactr4, Zkscan6, Rgs2, Tcim, Tent5b, Plekhf1, Smad7, Zfr,
Snx24, Rasa3, Ccdc174, Maff, Ric8b, H1f0, Ip6k2, Ier5, Pdk4, Fkbp5, 2410004B18Rik, Unk, Relb, Rnf19b, Trit1, Atf3, Tsc22d3, Tspyl2, Hmg20a, Mcat, Mettl25b, H2bc18, Tiam2, Gadd45a, Taf8,
Arrdc2, Slc10a6, Uvrag, Rras2, Sphk1, Ampd3, Supv3l1, Safb2, Fzd5, Thumpd2, Ddx20, Id1, Txnip, Trib1, Prickle1, Aff1, Mettl28, Dusp2, Dus4l, Gadd45g, Vsig10, Trmt11, Ankrd1, Polr1h, Helz2,
Slc8b1, Apobec1, Clec2d, Tdp2, Syde2, Rnd3, Dennd2b, Pank4, Skil, Airim, Ier5l, Afg2a, Ddit4, Vdr, Tbx3, Szt2, B4galt4, Zfp715, Akap8l, Ercc8, Ehd3, Per1, Gadd45b, Foxs1, Dusp1,
Nfkbia, Stx1a, Ccn2, Noct, Id4, Spsb1, Fos, Edn1, Rnf25, 9130008F23Rik, Zfp655, Nrip1, Stbd1, Zfp719, Adprs, Yrdc, Napb, Wee1, Mt1, Tns2, Clk4, Zxdc, Ubr1, Mnat1, Nr4a1,
Tnfaip3, Irf2, Flcn, Nuak2, Rps6kb2, Ccnl1, Rnf139, Ccl2, Socs2, Mmaa, Peak1, Spata7, Spry1, Dusp14, Kcnf1, Per2, Bcar1, Rccd1, Csf1, Cebpb, Ctla2b, 2810021J22Rik, H4c9, Adm, Gm43672,
Snhg17, Pogz, Zfp623, Ice2, Micall1, Mafk, Limd1, Clasrp, Oga, Arf2, Tnfrsf12a, Nfil3, Usp54, Klf2, Rabggtb, Rgs16, Nuak1, Stmn4, Cxcl1, Klf10, Stard13, Rassf1, Srfbp1, Orc5, Rnd1,
Sgk1, Jak2, Ifrd1, Mrtfa, Rdh14, Rasl11b, Selenoo, Sertad4, Fnbp4, Hk2, Ccl7, AI429214, Btaf1, Plscr2, Slc25a33, Scaf8, Jade2, Foxo3, Tmem161b, Prmt2ip, Snhg12, Zbtb35, Six4, Slc35b3, Zfp410,
Rhod
